LJP006 MCF10A 3H-AT-7519-10
Homo sapiens, Enrichr library LINCS L1000 Chem Pert

Set type: genes differentially expressed after treatment with a drug or compound
Resource: https://clue.io/

Up-regulated or higher (83):
CFH, APOH, RBP1, SELENOW, CFB, RGS4, STEAP1, NMU, SYNM, TLR4, UQCRH, GLG1, MAGEA6, COL3A1, HP, ME1, RPA3, LAPTM4B, XAF1, CEACAM1, LYN, RAD9A, RPS4Y1, ISYNA1, AK4,
IFITM2, ORM1, PRAME, DLK1, DNAJC12, QDPR, THBS2, LAGE3, SCG5, SORD, SH3GLB2, SELENOP, PLEKHB1, HAL, C5, LAMC1, VAT1, GGH, LGMN, MAB21L2, PYCARD, DHCR7, COL1A2, SDC2, SRSF6,
MAGEA3, GNAI1, ARL3, NPDC1, TCN1, FGA, IFI6, PCSK6, IFITM1, SELL, MTUS1, SERPINA3, IFITM3, EPCAM, ATP2B4, LTBP3, NDN, CKAP4, NTS, PEG3, LYPLA1, CDH1, CLIC4, HACD1, SKP1,
ACP6, FGG, ISG15, NPR3, FABP1, ASAH1, CP, CASP2

Down-regulated or lower (119):
- SDC4 (syndecan 4)
- RPP38 (ribonuclease P/MRP subunit p38)
- YTHDF1 (YTH N6-methyladenosine RNA binding protein F1)
- SLC38A1 (solute carrier family 38 member 1)
- NRIP1 (nuclear receptor interacting protein 1)
- HMGA2 (high mobility group AT-hook 2)
- ZMIZ1 (zinc finger MIZ-type containing 1)
- PHLDA1 (pleckstrin homology like domain family A member 1)
- SUV39H1 (SUV39H1 histone lysine methyltransferase)
- RGS2 (regulator of G protein signaling 2)
- HOXA10 (homeobox A10)
- CHERP (calcium homeostasis endoplasmic reticulum protein)
- CCN2 (cellular communication network factor 2)
- MAFF (MAF bZIP transcription factor F)
- ADNP (activity dependent neuroprotector homeobox)
- SLC5A3 (solute carrier family 5 member 3)
- RAP2B (RAP2B, member of RAS oncogene family)
- MTSS1 (MTSS I-BAR domain containing 1)
- CD24 (CD24 molecule)
- FEZ1 (fasciculation and elongation protein zeta 1)
- SALL1 (spalt like transcription factor 1)
- ADM (adrenomedullin)
- TOB1 (transducer of ERBB2, 1)
- BTG2 (BTG anti-proliferation factor 2)
- SCAF8 (SR-related CTD associated factor 8)
- FOXG1 (forkhead box G1)
- CYTH1 (cytohesin 1)
- CCL5 (C-C motif chemokine ligand 5)
- TXLNA (taxilin alpha)
- RBM15 (RNA binding motif protein 15)
- SERTAD2 (SERTA domain containing 2)
- RND3 (Rho family GTPase 3)
- TGIF1 (TGFB induced factor homeobox 1)
- SCGB1D2 (secretoglobin family 1D member 2)
- CDR2 (cerebellar degeneration related protein 2)
- SNAI2 (snail family transcriptional repressor 2)
- USP6NL (USP6 N-terminal like)
- SPRY2 (sprouty RTK signaling antagonist 2)
- KLF10 (KLF transcription factor 10)
- CRYBG1 (crystallin beta-gamma domain containing 1)
- KHDC4 (KH domain containing 4, pre-mRNA splicing factor)
- MAT2A (methionine adenosyltransferase 2A)
- NIBAN1 (niban apoptosis regulator 1)
- ETV5 (ETS variant transcription factor 5)
- KLF4 (KLF transcription factor 4)
- AREG (amphiregulin)
- ZFP36L2 (ZFP36 like 2 zinc finger CCCH-type)
- VEGFA (vascular endothelial growth factor A)
- SGK1 (serum/glucocorticoid regulated kinase 1)
- CEBPB (CCAAT enhancer binding protein beta)
- WIPF2 (WAS/WASL interacting protein family member 2)
- HOXA5 (homeobox A5)
- GSPT2 (G1 to S phase transition 2)
- DNAJB1 (DnaJ heat shock protein family (Hsp40) member B1)
- WEE1 (WEE1 G2 checkpoint kinase)
- DYRK2 (dual specificity tyrosine phosphorylation regulated kinase 2)
- MYC (MYC proto-oncogene, bHLH transcription factor)
- TBP (TATA-box binding protein)
- HES1 (hes family bHLH transcription factor 1)
- PARP2 (poly(ADP-ribose) polymerase 2)
- EIF5 (eukaryotic translation initiation factor 5)
- SMAD3 (SMAD family member 3)
- PTGER4 (prostaglandin E receptor 4)
- SLC20A1 (solute carrier family 20 member 1)
- KAT6A (lysine acetyltransferase 6A)
- SLC30A1 (solute carrier family 30 member 1)
- USP1 (ubiquitin specific peptidase 1)
- ZFAND5 (zinc finger AN1-type containing 5)
- DUSP5 (dual specificity phosphatase 5)
- BTG1 (BTG anti-proliferation factor 1)
- ATF3 (activating transcription factor 3)
- NR3C1 (nuclear receptor subfamily 3 group C member 1)
- DDIT4 (DNA damage inducible transcript 4)
- CCNG2 (cyclin G2)
- GDF15 (growth differentiation factor 15)
- NFKBIA (NFKB inhibitor alpha)
- GEM (GTP binding protein overexpressed in skeletal muscle)
- FHL2 (four and a half LIM domains 2)
- HOPX (HOP homeobox)
- PLK2 (polo like kinase 2)
- CCN1 (cellular communication network factor 1)
- CCNF (cyclin F)
- TFAP2A (transcription factor AP-2 alpha)
- TASOR2 (transcription activation suppressor family member 2)
- NOTCH2NLA (notch 2 N-terminal like A)
- NGDN (neuroguidin)
- CLU (clusterin)
- SOX4 (SRY-box transcription factor 4)
- BASP1 (brain abundant membrane attached signal protein 1)
- CEBPD (CCAAT enhancer binding protein delta)
- JUN (Jun proto-oncogene, AP-1 transcription factor subunit)
- ADO (2-aminoethanethiol dioxygenase)
- MIEF1 (mitochondrial elongation factor 1)
- TIPARP (TCDD inducible poly(ADP-ribose) polymerase)
- CNOT4 (CCR4-NOT transcription complex subunit 4)
- POGK (pogo transposable element derived with KRAB domain)
- MCL1 (MCL1 apoptosis regulator, BCL2 family member)
- TOB2 (transducer of ERBB2, 2)
- TPSB2 (tryptase beta 2)
- DUSP6 (dual specificity phosphatase 6)
- TFPI2 (tissue factor pathway inhibitor 2)
- BAG5 (BAG cochaperone 5)
- CDKN1B (cyclin dependent kinase inhibitor 1B)
- CDK5R1 (cyclin dependent kinase 5 regulatory subunit 1)
- BMP2 (bone morphogenetic protein 2)
- DUSP4 (dual specificity phosphatase 4)
- FOSL1 (FOS like 1, AP-1 transcription factor subunit)
- MYBL1 (MYB proto-oncogene like 1)
- HSPA6 (heat shock protein family A (Hsp70) member 6)
- ZNF451 (zinc finger protein 451)
- IER2 (immediate early response 2)
- NEDD9 (neural precursor cell expressed, developmentally down-regulated 9)
- GATA6 (GATA binding protein 6)
- SERPINE1 (serpin family E member 1)
- NET1 (neuroepithelial cell transforming 1)
- TSC22D1 (TSC22 domain family member 1)
- FEM1B (fem-1 homolog B)
- SCGB2A2 (secretoglobin family 2A member 2)
- ABL1 (ABL proto-oncogene 1, non-receptor tyrosine kinase)
